Organism: Homo sapiens
Source: Enrichr library L1000 Kinase and GPCR Perturbations
Set type: genes differentially expressed after knockdown, knockout, mutation or overexpression of the named gene
Resource: https://clue.io/

Up-regulated or higher (300):
ABCB11, ABCB9, ACAD10, ACKR2, ADAM11, ADAM8, ADAMTS13, ADAMTS7, ADAT1, ADGRE3, ADGRF1, ADISSP, ADTRP, AGFG2, AGRP, AHI1, AIFM1, AKT2, ALX3, ANGEL1, ANKMY1, AP5Z1, APOBR, ARPP21, ARR3,
ART1, ATF7IP, ATG12, ATP4A, ATP5F1B, ATP5IF1, ATP8B3, ATXN10, AVEN, BAG1, BAIAP2L2, BAIAP3, BICD2, BIRC7, C22orf46P, CACNA1B, CAPN3, CATSPERZ, CCNK, CCR3, CCT8, CD209, CD84, CDK14, CDKN2A,
CEP162, CFAP46, CHRNA10, CHRNB4, CHRND, CLDN9, CLSPN, CLUHP3, CNIH3, CNOT4, CNR2, CNTLN, COQ8A, CORIN, COX6A2, CPSF6, CRX, CSF1, CSRNP3, CTIF, CXCR2, CYP2W1, DCK, DCLK2, DCUN1D4,
DDX27, DDX42, DEF6, DENND1C, DESI1, DET1, DICER1, DMTF1, DNAI2, DNAJC4, DPP3, DRD5, DUSP7, EFCAB14, EPB41L5, EPHB1, ERN2, EZH2, FCF1, FCHO1, FETUB, FGF17, FGF5, FLCN, FN3K,
FNDC11, FPR2, FYCO1, FZD8, G6PC2, GDF11, GEMIN2, GFOD1, GNL3LP1, GPLD1, GPR21, GPR3, GPR45, GPRIN2, GPT, GRAMD2B, GRTP1, GTF2A1, H2BC6, H2BC9, HAP1, HEMK2, HERC2, HEYL, HIF3A,
HMBOX1, HNRNPA3, HR44, IGHA1, IGSF9B, INSR, KANK3, KCNAB3, KCNN1, KEL, KHDRBS2, KIF26B, KLHL21, KRT19P2, KRTAP2-4, L3MBTL1, LCOR, LGI2, LOC100294145, LOC646934, LRP5L, LRRC36, LRRC42, MAPK4, MAPK8IP3,
MARK3, MASP2, MCM3AP, MCPH1, MED23, MED9, MEX3C, MFSD12, MGC2752, MIEF1, MINDY2, MLH3, MRPS11, MSMB, MT4, MYF5, MYOM2, NACA4P, NAIP, NAP1L3, NBR2, NCF4, NCR3, NEU3, NEUROG3,
NFKB1, NISCH, NKX2-8, NOP14-AS1, NRDE2, NUP205, NUP58, P2RX2, PACS2, PCDH1, PCDHA5, PCYT1B, PDCD11, PDE12, PGAM1, PHF7, PIGB, PKD1, PKLR, PKP2, PLA2G2E, PLA2R1, PLAAT2, PLEC, PLEKHS1,
PLSCR3, PNPLA2, PODNL1, POFUT2, PPP4R4, PPP6R2, PRDM12, PRDM14, PRKG1, PSG7, PTPN22, RANBP1, RASGRP2, RBM26, RBM4, RBM41, RFX3, RGS6, RHCG, RLBP1, RNASEH1, RNF17, RNPS1, RPS15, RPS2P45,
RUNX2, SAMD4A, SATB1, SCN8A, SCRIB, SCTR, SEC22B, SEC63, SEMA6B, SH2D3C, SIGLEC8, SIGLEC9, SIPA1L3, SIX5, SKIC8, SLC11A1, SLC12A4, SLC12A7, SLC16A8, SLC1A1, SLC1A7, SLC22A7, SLC66A2, SLC8B1, SLIT3,
SMNDC1, SMOX, SMU1, SOX2, SPN, SSTR1, STAM2, TAF1D, TAF7, TAS2R3, TASOR2, TFRC, TGFB2, THBS3, THPO, TIPARP, TLX2, TM2D3, TMEM238L, TMOD1, TNPO3, TOB2, TP53TG5, TRABD, TRAF5,
TREX2, TRIM21, TRIP11, TRMT1L, TRPM6, TSKS, TTLL12, TUBA8, UBE2O, USB1, USP22, USP7, VPS13C, WSCD1, WWC1, ZBED4, ZC3H14, ZC3H7B, ZFHX2, ZFTRAF1, ZMYND8, ZNF154, ZNF3, ZNF589, ZNF75D

Down-regulated or lower (300):
TBX5 HACL2 ASPHD1 LARP7 EPHB3 CAPN6 PRP4K ZZZ3 ATG10 RIPK1 ABHD14A EHMT1 VCX2 SCP2 FAM30A HAVCR1 DSCC1 RASA3 KIF21B ZNF428 RPN1 DGCR11 ITGAE MFAP3 RPS10
MUTYH NDUFA2 SYNGR1 SGCB DONSON UBOX5 TEX10 SRSF8 ZBTB44 DVL2 GDF9 CLCA1 HGC6.3 NUP93 MPZL1 SURF2 WASL TEX28 DST LSS CHRD CDC5L PCDHA2 SLC30A5 MRPS35
MPP3 NOVA1 SP140 NEFM TMOD3 GLT8D1 ADAMTS9 LMO1 GRWD1 GLB1 BRS3 ATP13A2 EEF1A1 RPS3A MTNR1B FBXO34 TLK1 GOLGA2P5 DNAJC22 CEBPA PRND TRAK2 SPAST SLC35F6 RALA
DHFR PTPN13 ARIH2 COTL1 AAK1 RPL21 KIT SKA1 ZMYM4 EAPP CHRNB3 PYCR3 P4HA2 PDE4D TRMT61B TES KCNIP2 CXCL2 DCAF11 DCTN1 MRM2 SLC38A10 ZMYM1 REG1CP OSGEPL1
SUOX PDHB MTMR2 FHL3 CLIP1 OR2J3 CASKIN2 NXT1 CDC25A ABI1 UBE4B MAPK13 DUSP6 NDUFAF5 OBSCN IQCB1 ARHGEF5 SPCS1 RPA2 GNG11 PHOX2A OR1F2P GGPS1 ATP13A3 KLK2
KIR2DS3 MFN1 CNPY2 FANCC FBXO42 TJP1 HRH3 SNX17 FGF16 CRKL HOXA2 RAB27A TMX4 PDCD2 GINS3 KIR3DS1 ECSIT ATF2 FRS2 OLIG2 ZNF671 CYTH1 RPSA OCA2 TMEM43
DAG1 HMGCS1 NUDT13 LOC100499177 PDE1C IQSEC2 CDC6 NEUROD4 KCTD9 SH3GLB2 FLOT2 AGPAT1 ZFP30 ABCD1 MIOS GRM8 GSS GOLT1B THAP10 MRPL40 CACNG4 PIGC IL17RC PKN1 TCP11L1
MAN1A2 ENG STX6 IPO8 ANAPC13 OR2F1 SMIM2 POU6F1 UBXN4 GLUD1 AGTR2 MSH6 RRAGD FAM86C1P INPP5J NIPBL ANKHD1 H2AC4 RPS6KA1 CDC25C PDE6B RAB5IF GNAS MAPK1 INTS14
RANGAP1 BCS1L CLDN16 CISD1 ERI3 RNF103 BLMH SYT2 RPS14 SOX12 MLN HSD17B3 PARP1 S100A6 USP5 TIMM9 NOS1 SLC9D1 CAMKMT GTF3C5 CYP7B1 TNP1 GSR DNM1 GET1
ZNF510 TMEM209 CBR1 PITX3 CHEK2 RAB14 SOS1 NUP133 HYI PTPRJ GP5 TAF5 CPAP NELL1 NUP153 KIR3DX1 PRKAG2 PLEKHB2 BRCA2 PAK1IP1 RAB1A C11orf68 OR10J1 CAPZB TRH
BTBD7 HSBP1 SCCPDH SSR1 WDR45 TMEM50A CCDC33 ELL NCS1 COPA PIGQ LRRFIP2 FOXE3 AQP6 CEACAM21 PSMA3 ALKBH4 TRPM3 SHOC2 RPL13A RPL32 CENPI PANX1 TSPAN6 GJB4
GIP AGMAT SNAP25 TYMS CLASP2 WDR48 MAGEA10 CLSTN1 HTR6 NAA11 SNAP23 NANS RPL41 PRKAA2 UTP18 TUBA1B SLC35F2 CILP GMEB1 AIP NECAB3 ZFPL1 CDKN2D APOBEC3G KMT5B

Set: OPN5 knockdown 96h A375
